# USP38

Organism: Homo sapiens
Source: CM4AI KOLF21J CRISPRi Gene Perturbation Atlas, Harmonizome

Up-regulated genes (206):
ABHD16B, ACBD5, ACKR1, ACSL5, ADH1B, AKR7L, ALDH3A1, ALKBH1, ANKRD2, ASCL2, BBS4, BCL2A1, BEAN1, BHLHA15, BHLHA9, C9orf152, CAGE1, CALHM5, CARD9, CATSPER3, CCDC92, CCM2, CCNI2, CD300LB, CD6,
CDC42EP5, CDH11, CDH12, CEACAM8, CER1, CFAP47, CFB, CHRM1, CILP, CIMIP6, CLMB, CMPK2, CMTM1, COX6A2, CRB1, CRH, CSPG4, CYP2A6, CYP8B1, DHH, DLL4, DMP1, DZIP1, EDDM13, EHBP1,
EPPIN, ERICH3, FAM9B, FBXO39, FGF8, FOXD1, FPR2, GAL3ST2, GALNTL5, GATA4, GFI1B, GGT5, GJB1, GJB4, GJB5, GK3, GPR37L1, GPR4, GRIFIN, GRINA, H2BK1, H3C14, HEATR5B, HLX, HNRNPLL,
HSPB9, HYOU1, IGSF5, IL10RA, IL21R, IL2RB, INSYN1, ISLR2, ITGA2, ITGB7, KCNF1, KIF12, KLHL41, KYAT1, LCN1, LDAH, LORICRIN, LRP5, LRRC74B, LTB4R2, MARCOL, MBOAT4, MPIG6B, MS4A15, MS4A6E,
MTA2, MTTP, MUCL3, MYEOV, MYL7, MYOC, MYOM3, NECTIN4, NFE2L2, NKX6-1, NPAP1, NPIPB7, NR1H4, NRGN, OCM, OR1R1, OR2AJ1, PABPC1L2A, PAG1, PARP3, PCBP3, PCK2, PDC, PDCD1LG2, PDF,
PECAM1, PHOSPHO1, PI16, PKD2L1, PKDREJ, PLAC8L1, PLB1, PLEC, PLEKHA4, PPP1R3A, PPP4R2, PROC, PROP1, PRR19, PRSS57, PRX, PSMA8, PTCRA, PTP4A1, RAB40AL, RASA4B, RASSF10, RBP4, RGS11, RNASE6,
ROPN1L, RPAP3, RUFY4, SERPINA11, SERPINB7, SERTM2, SI, SIRPB2, SKOR2, SLC10A6, SLC23A1, SLC23A3, SLC39A5, SLC6A6, SLCO1B3, SLITRK1, SMCO3, SMIM5, SNTN, SORT1, SPAG6, SPAG8, SPANXN4, SPATA46, SSX1,
STING1, STRIT1, SV2C, SYCP1, TAL2, TBC1D10C, TGM6, THSD8, TMEM45A, TMPRSS3, TMUB2, TNFRSF9, TNNI1, TRIM74, TRPV6, TSPAN1, TTC36, USP26, VSX1, WBP1L, WEE2, WWC2, XAF1, XPNPEP2, ZAP70,
ZBED5, ZC2HC1B, ZMYND12, ZNF541, ZNF556, ZNF581
